Organism: Homo sapiens
Source: Harmonizome dataset Tahoe Therapeutics Tahoe 100M Perturbation Atlas
Set type: drug perturbation
Association: gene-drug perturbation associations by differential expression of gene following drug perturbation
Measurement: gene expression by RNA-seq

Increased expression (100):
KCNMA1, PLAT, SPARC, ABCA1, PODXL, DLG1, SERPINE2, FLNB, GBE1, OGA, SBF2, AKAP12, CDH13, ZEB1, AKT3, TRIO, NUCKS1, KLF7, P4HA1, ATP13A3, SPTBN1, BNIP3L, SLC39A11, PGK1, HSP90AB1,
AGPAT5, CYLD, FNDC3B, ADAMTS6, NAV2, ZNF292, CEP170, ITGA2, RPL37A, DTNA, PTMA, NDRG1, YEATS2, SIPA1L3, HIVEP2, MYOF, HELZ, DST, ELL2, COL3A1, GOLGA4, SETD5, ANKRD12, PDK3, NT5C2,
MXI1, ANKIB1, NAP1L1, GPC6, SPIRE1, ANO6, VPS13C, HSP90AA1, ARRDC3, NFE2L1, MLLT10, RICTOR, KCNQ5, FNIP1, USP34, TPT1, NCKAP1, XPO1, SDK1, ZNRF1, CDC42EP3, STC1, SP3, GNB4, UBA6,
NGLY1, SNX9, RNF24, PRKD3, ASAP1, HIP1, LUC7L3, CALM2, PCGF5, FAM162A, ANKRD10, PBX3, INSIG2, SLC25A37, RPS6, ANKRD11, ARFGEF3, DDIT4, ESYT2, ASPH, MAP3K2, LPP, FCHSD2, UBA2, EGLN1

Decreased expression (100):
IGFBP3 GAPDH LOX TMSB10 HSPA5 MAP1B LOC112694756 FTH1 ABL2 BSG AHNAK UBC COL5A2 LDHA COL5A1 THBS2 HSP90B1 FBN1 MEIS2 ANXA2 MARCKS GLIS3 HDLBP SCD FTL
CANX VCL RIGI POLR2A ARHGEF10 PKM TIMP2 IFITM1 CD44 CALR TXNIP HLA-C IFITM3 HLA-B RRBP1 SP100 DKK1 ITGA3 COPA FSTL1 PPDPF LHFPL2 RSAD2 HILPDA RAB7A
HLA-A FBXO11 AKAP9 IARS1 HLA-E S100A6 CRIM1 DKK3 INTS6 ASH1L TAPBP ZSWIM6 COL4A2 TUFT1 APP KDM5B P4HA2 LGALS1 EGR1 TNS3 TRABD2B RABGAP1L LGALS3BP ITGA5 AFF4
RASAL2 DDX5 GOLGB1 GNB1 SLC9D1 KPNA4 TAGLN2 TSC22D2 MNT SEC16A EGFR MMP14 ACTN4 RALY BLZF1 COL1A2 HSPB1 H1-10 RPS6KC1 RNF213 VMP1 GFPT1 GOLGA2 NUFIP2 EPAS1

Gene set: Cytarabine_A-172
Cytarabine perturbation in A-172 cell line (Tahoe Therapeutics)
